Organism: Homo sapiens
Source: ChEA3 benchmark signatures
Content: genes that go down after a single transcription factor is knocked out, knocked down or overexpressed (GEO study)

Genes (298):
S100A6, TAGLN2, KLHL5, HLA-C, AKT1, GALNT2, CYTH1, TGFBI, MAZ, TYMP, HNRNPA2B1, CRIP2, HERC2P2, MROH1, PACS2, PYCR1, CHCHD2, ATP1B1, TNFRSF21, F11R, TGFB2, S100A9, CCND1, ADAMTS10, SIVA1,
MBOAT7, MT-ND2, SLC35B2, PRKDC, CNN2, PIM3, MAP1B, YBX1, CHKB, ACTG1, RHPN1, MTRNR2L10, RPL8, AFDN, OGT, COL18A1, CD46, TBL1XR1, RNF213, IFITM3, AP1G2, MFSD12, PTK7, SEMA4B, CAPNS1,
STAT3, RPS4X, NUCKS1, PTBP1, ACADVL, COL6A1, FADS1, PLOD1, CDV3, SUMO3, CDC25B, KRT7, FBL, TNS3, BOD1L1, RPL7A, SIN3B, CSNK2B, LTO1, RANBP1, SLC22A5, NFIC, CTSD, SLC5A3, MT-CO2,
COPE, RPLP0, TNFAIP2, P4HB, LMF2, AXL, TACSTD2, SGSM2, RPL18A, FBXL6, RPS2P5, NOTCH3, CCDC88A, HLA-A, NFKBIA, SDC2, SMC4, MT-ND4L, FBLN1, TYMS, CTSB, AKT2, GAA, HNRNPA1, PKM,
SRRM2, RPS20, ANKRD12, EFEMP1, COL6A2, DNM1, HACL2, ADORA2A, PURB, CEBPB, TWSG1, COMT, PTOV1, PTMS, LSR, HSPA13, NASP, ANTXR1, POFUT2, SERPINA3, LAMP1, BASP1, UBB, GRINA, RPSA,
FBXO27, TMBIM6, BRD4, HCFC1, PTPRS, TUBB4B, HSP90AB1, PMEPA1, APMAP, CAPZB, SRSF2, GOLGA8A, CD81, STT3B, DDOST, SPINT2, COBLL1, MT-CO1, NOMO1, SREK1, MTRNR2L8, GABRP, SPINT1, ZMIZ2, LENG8,
TK1, GSTP1, MLF2, DDIT4, RPS18, BPTF, FADS2, NT5E, RPS3, RPS16, MCM4, PPIA, COLGALT1, ZYX, SNRPB, RPS2, RPL41, MAF1, SOX4, VCL, TP53, MKNK2, CALM3, CRELD2, GAPDH,
TGIF1, EIF5A, SSR1, MTRNR2L1, RUNX3, ATP5F1B, USP22, MTA1, PDIA4, NONO, HSPB1, MCM5, RPL6, HNRNPK, ANKRD11, NOP56, SYDE1, PRKCI, GLS2, MTATP6P1, HMOX1, RPL18, PDXK, MT-ATP6, CDK5RAP3,
RPLP1, LAMB1, PSME4, BHLHE40, BSG, DDX17, RCN3, FKBP8, TAPBP, TUFM, PRRC2C, MT-ATP8, SON, IER3, CTTN, MTRNR2L12, COL1A1, PABPC4, HLA-B, MRC2, GNAS, PNN, DNMT1, NPLOC4, SULF2,
ZDHHC8, RHOC, SRSF1, KCNK5, PTMA, SREBF2, FAM91A1, CFL1, EEF1D, GRN, SULT1A4, RECQL4, TMED9, CDK11B, RNASE1, BCL6, DIP2A, MALT1, PPIB, LY6E, MT-CO3, MARCKSL1, KTN1, TMEM123, ENO1,
THOC2, FZD7, PFN1, CBX5, FBXO2, LGALS3BP, ATRX, RPL3, MMP14, MT-CYB, EWSR1, NPIPB5, UBE2G2, PDLIM7, APLP2, MT-ND3, MT-ND1, PPP4C, SQLE, DHCR24, NUCB1, PDIA3, VEGFA, NUP62, SHC1,
ISYNA1, PCNA, KIRREL1, MYBL2, HSPA1B, FUS, HNRNPU, PHIP, SIRAL2, TTC3, GPAA1, DDX39B, HP1BP3, NCLN, CSE1L, SLX1A, HNRNPH1, ACTB, U2AF2, APP, SERPINH1, MAFG, HNRNPL

Experiment: STAT3 SIRNA HCC1143 HUMAN GSE85579 RNASEQ DOWN
